CPC006 HCC515 24H-6-diazo-5-oxo-l-norleucine-40.0
Homo sapiens, Enrichr library LINCS L1000 Chem Pert

Set type: genes differentially expressed after treatment with a drug or compound
Resource: https://clue.io/

Up-regulated or higher (8):
- CASKIN2 (CASK interacting protein 2)
- CYP3A43 (cytochrome P450 family 3 subfamily A member 43)
- HUS1 (HUS1 checkpoint clamp component)
- ITGB1BP1 (integrin subunit beta 1 binding protein 1)
- NQO2 (N-ribosyldihydronicotinamide:quinone dehydrogenase 2)
- NRG1 (neuregulin 1)
- PTMA (prothymosin alpha)
- YME1L1 (YME1 like 1 ATPase)

Down-regulated or lower (7):
CD69, EHD1, HLA-DMA, IGFBP1, LINC01565, NPR2, SLC27A3
